Gene list: Huvec Tie2 Activating Antibody GSE77597 2
Species: Homo sapiens
Database: Enrichr library RNAseq Automatic GEO Signatures Human
Study: GSE77597
Set type: genes differentially expressed between conditions of a GEO RNA-seq study

Up-regulated or higher (250):
ABI3, AC004057.1, AC024592.12, AC156455.2, ACKR4, ADAM19, ADAMTS18, ADAMTS4, ADAMTS9, ADAMTSL1, ADGRE5, ADGRF5, ADGRG1, AFAP1L1, AFAP1L2, AFF2, ALDH1A2, APCDD1, APLP1, APOBEC3C, AQP1, AQP3, ARHGAP27, ARHGEF3, ARID5B,
ATP2B4, ATP8A1, BIN1, BOP1, C1QTNF6, CAMK2B, CAPN5, CCDC34, CCDC69, CCM2L, CD200, CD82, CDA, CDK20, CEACAM1, CFP, CGNL1, CH17-64J14.4, CLMN, CLSTN3, CMKLR1, COL13A1, COL17A1, COL27A1, CORO2B,
CPNE5, CTC-429P9.4, CTD-2207O23.12, CYP1A1, DHCR24, DIPK2B, DISC1, DMRTA1, DOCK10, DRAXIN, DUSP4, DYSF, EBNA1BP2, EEFSEC, EFR3B, ELMOD1, ENDOD1, EPHB1, EVA1C, F2RL2, FAIM2, FAM167B, FAM171B, FAS, FAT1,
FGFR1, FLNC, FLRT3, FLT1, FLVCR2, FRMD3, FSBP, FTH1P23, GALR1, GATD3, GDPD5, GJA4, GJA5, GPER1, GPR4, GRIK4, GSE1, H4C14, HCG4P5, HERC6, HEY1, HIVEP3, HSPA12B, HYAL2, IGDCC3,
IL6R, IMPDH1P10, INKA2, INO80B-WBP1, ITGB4, ITPR1, KANK3, KIAA1217, KIF28P, KLHL29, KLHL3, KLK6, KRT19, LAMA5, LDB2, LHX6, LINGO1, LIPG, LMO7, LRP5, LRRC32, LY6G5B, LYN, MAGEH1, MALL,
MAMLD1, MAN1C1, MAP1A, MAP2K6, MDGA1, MDM2, MGAT4A, MICAL2, MMP15, MMRN2, MRPS6, MRTO4, MYO5B, NCOR2, NECTIN1, NFAT5, NHERF2, NOTCH4, NPIPB9, NPR1, NRCAM, NREP, NRG2, OAF, OAS2,
OLFM2, OLFML2A, PCDH12, PES1, PHB1P6, PIK3C2B, PIK3CG, PIK3R3, PIMREG, PLEKHA4, PLEKHA6, PLPP3, PLPP4, PLPPR1, PLVAP, PLXNA4, PODXL, PPFIBP2, PRKAR1B, PROCR, PRPF19, PSD3, PTGIS, PTGS1, PTP4A3,
PTPN13, PTPN7, RAMP2, RAP2B, RAPGEF5, RASA4B, RGS14, RGS7BP, RNF207, ROR1, RP11-211N8.3, RP11-343C2.11, RP11-468E2.1, RP11-552F3.12, RPS28P7, RUMY4, SAMD3, SCAMP5, SCUBE1, SEC14L2, SEMA3F, SEMA6A, SEPTIN9, SERPINH1, SH3GL1,
SH3PXD2A, SH3RF3, SHC3, SLC16A9, SLC19A1, SLC27A3, SLC2A3, SLC46A3, SLC6A6, SLC9A1, SLCO2A1, SORD, SPTB, SRPRB, ST3GAL5, ST6GALNAC4, ST8SIA6, STAB1, STC1, STEAP3, SYNPO, TANC2, TECRP1, THEMIS2, THY1,
TLL1, TMEM120B, TMEM59L, TMEM88, TNFAIP2, TNFRSF1B, TNIK, TNS1, TRABD2A, TRERF1, TSPAN11, TSPAN18, TTLL12, TXNIP, UNC5B, VSIR, WWC1, ZC3H12B, ZCCHC24, ZFHX2, ZNF385C, ZNF423, ZNF467, ZNF488, ZNF572

Down-regulated or lower (249):
ABCA1 ABI3BP ABLIM1 AC009133.23 AC093724.2 ACSM3 AJUBA AK5 AKAP12 AKT3 ALDH1A1 AMPH ANGPT2 ANKRD1 ANXA1 AR ARHGAP18 ARHGEF28 ARSJ ART4 ATF3 ATL3 ATOH8 ATP11B ATP6V1A
ATXN1 BCOR BMP4 BNC1 BSDC1 C1orf198 CALHM4 CALHM5 CAPZA2 CARMIL1 CASTOR2 CASTOR3P CAV2 CAVIN2 CBL CCL2 CCN1 CCN2 CD274 CD55 CDC14A CDK17 CEP164P1 CITED2 CNOT6L
COL8A1 CPT1A CRIM1 CTD-2287O16.1 CXCL1 CXCL8 CXCR4 CYP26B1 DAB2 DACH1 DAPK3 DCBLD2 DKK1 DLC1 DNAJC6 DPYSL2 DSC3 DUSP1 DUSP8 DUXAP9 EGR1 EHD3 EIF5A2 EPS8 ESM1
EXOC6 F2R F2RL1 FAM114A1 FAM91A1 FAT3 FBXO32 FERMT2 FGFRL1 FILIP1L FNBP1 FOSL2 FOXC2 GAB1 GABARAPL1 GADD45B GBP1 GBP4 GDF7 GPR161 GRAMD1C GULP1 H2AC13 HBEGF HEG1
HERC1 HHIP HID1 HIVEP1 HOOK3 HRH1 HTR1B HUS1 ICAM1 ID1 ID2 ID3 IPMK IRS2 ITGAV ITGB8 JUN KLF10 LACTB LIN7C LNX2 LRRC8C LRRFIP1P1 MAGI1 MAL2
MBNL1 MCTP1 MEOX2 MOB1B MOCS3 MTMR10 MYADM MYCBP2 MYO1E MYO6 NECTIN3 NFKB2 NFKBIA NFKBIZ NMRK1 NMT2 NRG1 NTN4 NUAK1 OCLN OGFRL1 OPTN PALMD PAWR PCDH10
PDE3A PDE4B PDE7B PDGFA PDGFB PDLIM5 PEG10 PGF PHF10 PIM3 PKP4 PLAC8 PLCB1 PLK3 PNMA2 POLR3D PPP2R3A PPP2R5B PRKACB PRR9 PTX3 PURB PXDC1 PYURF R3HDM2
RALGPS2 RARB RASSF2 RB1 RELL1 RFX2 RGCC RHOB RNF41 RP11-176H8.1 RP11-212D19.4 RP11-347C12.1 RP11-435F17.3 RP2 RUNX1 S1PR3 SACS SAMD4A SAT1 SEC14L1 SELE SEMA6D SERPINE1 SETBP1 SGK1
SKIL SLC22A23 SLC25A29 SLC35F5 SLC38A2 SLC40A1 SLC7A2 SLC7A7 SLX1B SNCAIP SPRY2 SRF STX2 STYX SULF1 SULT1C4 SYN3 TANC1 TBC1D4 TCF4 TCP11L2 TGFB2 THBD THBS1 TM4SF18
TMEFF1 TMEFF2 TMEM163 TMEM170B TMEM245 TMTC1 TNFRSF12A TNFSF18 TNFSF4 TPM1 TPST1 TXNRD1 UACA UGCG UIMC1 USP31 VPS13C WASF3 WDFY3 YPEL2 YPEL3 ZC3H7B ZNF451 ZNF704
